# K562 UNC0379 100NM 24H

Organism: Homo sapiens
Source: Enrichr library Sciplex Drug Perturbation Signatures 2025
Set type: genes differentially expressed after treatment with a drug or compound
Resource: https://jaspar.elixir.no/

Up-regulated or higher (499):
OSBPL9, STX6, PPIP5K2, ARF1, HECTD4, FSCN1, CEP350, CDYL, CELSR2, PTPN12, PAN3, NRDE2, ZFYVE28, GIT2, UBC, ZNF609, ARHGEF2, SRPK2, RPL23A, EHBP1, RPL5, SREK1, STRBP, XRN1, GPC5,
VASP, USP7, ZDHHC17, CLOCK, TGFB1, DESI2, SNRK, PDCD7, ZNF236, HS2ST1, OXNAD1, SEPTIN7, RHAG, TMED2, HBE1, TTBK2, RELT, PI4KB, MBNL2, ZBTB38, FAM13A, SEC24A, TM2D1, ACER3, ESRRB,
KIF13A, IGF2BP3, FLVCR1, ADD1, DIP2B, NR6A1, KIF1B, VIRMA, CREBBP, TMED8, ZFPM2, ZNF496, ITGAV, LONRF2, SLC44A5, EYA3, PDIA5, LMBR1, DPP8, NUP93, DOCK8, UBR5, PRPSAP1, FNBP4, PDE3B,
GABRG3, SRSF10, NUDT19, ZNF251, NMT2, PSMD5, ABCC4, DIPK1A, RPS6KC1, DDX42, EPB41, GATAD2B, STYXL1, ZNF621, SPG7, SLC35B4, DOCK9, HIPK1, ABCC1, NEDD4L, MYO18B, MAP2K1, TBL1X, NLK, LARP4B,
ORC4, MFSD11, SSH2, TCERG1, GOSR1, SNX24, CEP89, NAP1L1, MBNL1, SLC25A17, SPAG9, BCL6, AP3M1, CAMKMT, LYSMD3, FCHO1, SOX6, RABGAP1L, ZNF706, UBE2D3, SFMBT2, SLC17A5, PRAME, ASPH, LRCH3,
PTBP2, PHACTR2, MTDH, TET3, TARS1, PUM2, KEL, CREB1, RPS6KA3, SPATS2, NDRG3, IGFBP5, RALA, RBM41, DCP2, CDCP1, HOOK2, FTO, ARFGEF1, HIBADH, DENND4C, DENND6A, FBXW2, F8, BMPR2,
NCKAP1, HELZ, MCM3, RBPJ, NPLOC4, ANK1, TRAK1, MACF1, NFATC2IP, SERTAD2, CAMK2G, CHST11, CELF2, ORC6, RILPL1, CNOT6L, IARS1, MCPH1, FAM20B, ATP2A3, GPBP1L1, OXSR1, SIPA1L1, HDAC4, TRRAP,
ACTN4, CNOT2, IGF2BP2, EGFL7, ARHGAP15, PTGES3, DIAPH3, CLIP2, PCDHB16, RAB10, ARID1A, PMEPA1, HUWE1, CLTCL1, CST3, DNAJC1, TBC1D32, CFDP1, DENND1B, SEC16A, YME1L1, PKM, CLEC16A, RPL37, CTTN,
ATP1B3, HNRNPH3, ACTR3C, DNAJB14, GLG1, INTS7, UBE2E1, GORASP2, FBXL12, CAPZB, EXOC6B, IKBIP, NUMA1, MKLN1, ARHGEF3, MAP4, ZCCHC7, UBE2R2, RNF213, MAP4K3, CTNNA1, HECTD1, CDC42BPA, USP24, XPR1,
ARL5A, USP34, ATG7, ARIH2, MYO9B, PDPK1, CLIP1, ENOSF1, RFX2, PKD1, ANKRD17, TUT7, ANO10, SELENOF, PHTF1, VPS36, ARL15, TANGO2, UIMC1, MARCHF3, TRPC4AP, ASF1B, SYNJ2, GYS1, SNX6,
TAOK3, NEBL, GAPVD1, ATP2B1, ITGA5, KDM4C, PARN, TRAP1, ACSL3, GLB1, ATG5, TIMM17A, USP3, BLTP3B, WDR44, TRPS1, MSI2, RAP1B, PRR11, SMAD3, TMEM165, AGL, SLC23A1, KCMF1, GTF2I,
RNF217, SEC31A, LIN54, PTPN4, HNRNPC, SNAPC3, TET1, SLC39A11, MAP1B, SQSTM1, PHTF2, CDC25C, LARP1B, ZNF106, ZMYM2, PRP4K, CD164, TCF7L2, PSMC6, RNF181, POC5, POGZ, UNC13D, STRN3, RSRC1,
RBFOX2, EMSY, FAM13B, GPATCH4, SLC38A2, MOB1B, ADAM17, TWSG1, RECQL, WAC, SBF2, GMPS, ARID2, COMT, PFKFB4, SIK3, NIPBL, MLLT1, KDM2A, SPPL2B, UBXN7, KIAA0319L, TET2, HERC4, TMEM120B,
RICTOR, ELP4, CNST, TUSC3, FNBP1, CHEK2, DNMT1, ASXL2, TGFBR3, ZNF562, TNPO3, CARS1, RTN4, ACTG1, SETD2, ZFAND3, KCNQ5, AKT2, EVI5, SLC25A23, WWOX, RABEP1, CEP152, AGAP1, IKBKB,
ZNF652, MTG2, GATAD2A, SORBS1, SENP5, PRKCA, PRPF3, CFH, MEF2C, SP3, TLK1, ZC3H18, USP6NL, FBXL13, SEC24D, RBBP8, ACBD3, EIF2AK1, PRDX5, KIF13B, SPOP, RAB3GAP2, RDX, RNF130, ABL1,
MAN1A1, MAPK6, MTF2, RERE, PPM1F, DCAF5, ZC3HAV1, PI4KA, SNCA, PIK3C3, MAPK1, GAB2, TRIM33, CFAP161, TRIB3, EDEM3, PSME3IP1, STIM1, HGS, MGAT5, CPEB4, CREB3L2, PPP6R2, PEAK1, GTF2IRD1,
IPO9, IQGAP1, PDS5B, RB1CC1, PHF21A, APBA2, MARCHF1, FBXO11, SLC5A3, STEAP1B, BRWD1, WDR59, HDAC2, SMG6, NUFIP2, HIRA, AGPS, GNPDA1, RPAP2, SLCO1A2, SND1, SPTLC2, PGRMC2, NF1, PLEKHA5,
NSRP1, NFAT5, FAAP20, CMIP, ZNF804B, PTGES2, PSMC2, SIMC1, DYNC2I1, CHPF2, LAPTM4B, KATNBL1, FAM222B, FBXO42, TBCA, GET1, SPIRE1, KIAA1958, ENSA, HAUS8, NAMPT, RAB5A, MYH10, YIPF4, HSP90B1,
ZNRF1, ANKRD27, CPPED1, MYO19, NCOA3, YWHAZ, EIF4G3, ARHGAP5, MAST2, AP2A1, ANK3, DLGAP4, ATL2, LRRC40, DDB1, KNL1, RLF, THRB, RUFY2, TOM1L2, GRB2, RPS3, MEIOB, PPP2R5C, TTC28,
NIBAN1, STX5, ROBO2, WASF2, LNPEP, SRGAP2, HOOK3, UNK, CCAR1, DST, BICD1, KCNH2, PHACTR4, GNB1, AFF1, ALKBH5, TNRC18, SEPTIN6, MPZL1, ANAPC7, BRIP1, OSBPL5, BRAF, SOS2

Down-regulated or lower (499):
AATF, ABCB9, ABHD2, ABHD3, ABI1, ABTB2, ACSS2, ADGRE2, ADGRV1, ADSS2, AGO4, AGPAT5, AK1, AKAP9, AMMECR1, ANAPC1, ANKIB1, ANKRD28, ANTXR2, AP3B1, APRT, APTX, ARFGEF2, ARHGAP11B, ARHGAP21,
ARHGAP24, ARHGEF11, ARHGEF7, ARL8B, ASAP1, ASH2L, ASPM, ATAD2, ATAD2B, ATAD3A, ATP2A2, BAZ1B, BBX, BCL2L1, BCL2L13, BICRAL, BMP2K, BPTF, BRD4, BSG, BTAF1, BTBD9, BZW2, CALN1, CAPRIN1,
CASS4, CBFB, CCDC47, CCDC57, CCDC66, CCDC88A, CCNI, CCT4, CD81, CDC45, CDC73, CDIN1, CDK12, CDR2, CELF1, CENPP, CEP290, CEP295, CEP57, CEP57L1, CEP85, CERT1, CFLAR, CHD4, CHD9,
COMMD1, COMMD10, COPB2, COPE, COPG2, CPED1, CR1L, CREB5, CRKL, CSE1L, CTBP2, CTSH, CUL5, CUX1, CYP20A1, DAPK1, DCAF6, DCAF7, DCHS2, DDX17, DDX50, DENND1A, DGCR2, DHRS3, DHX15,
DIAPH1, DLGAP3, DNAJC11, DNAJC3, DOCK6, DSG2, DSTYK, DTNBP1, DYNC1H1, E2F3, EEF2K, EEFSEC, EIF2AK4, EIF3A, EIF3H, EIF4G1, ELOF1, ELOVL5, ENKUR, ENO1, ENPP3, EPRS1, ERCC8, ESYT1, EXOC4,
FAF1, FANCC, FANCI, FBL, FBXL17, FBXL20, FBXO17, FBXO28, FBXW7, FCHSD2, FDPS, FERMT3, FGF13, FHIT, FKBP5, FOXN2, FOXP1, FRRS1, FUBP3, FUS, GAPDH, GDA, GEMIN5, GFM1, GFM2,
GFOD1, GMDS, GMPR, GNAQ, GNAS, GPHN, GPR137, GRAP2, GSTK1, GSTP1, GTF2F2, GTF2H1, HADHB, HBG1, HBG2, HCFC1, HDLBP, HEPH, HIPK2, HLCS, HM13, HMGCR, HMGCS1, HNRNPD, HNRNPU,
HOMER2, HPCAL1, HPRT1, HSP90AA1, HSPA5, HSPA8, HSPD1, HSPH1, IMMP1L, INO80, INPP5B, IPO7, ITFG1, ITSN2, KAT2B, KAZN, KDM3B, KHDC4, KHDRBS1, KIF21A, KIF2C, KLHDC10, KLHL22, KMT2C, KNTC1,
L2HGDH, LDHD, LDLR, LETMD1, LIMS1, LIN9, LMTK2, LPIN1, LRP12, LSM14A, LYN, MAML2, MAN2A1, MAP3K20, MARCHF6, MAU2, MBOAT7, MBTD1, MCAM, MCM10, MCU, MDN1, MED13, MED13L, MED27,
MEIS2, MESD, METAP1D, METTL15, MIB1, MICAL3, MINDY2, MLLT6, MMS22L, MOB3B, MRPL13, MRPS18B, MRPS25, MRTO4, MSH3, MTFR1, MTIF2, MTMR9, MTPN, MTX2, MUSK, MYADM, MYB, MYO18A, MYO1D,
MYO3B, NAE1, NBAS, NCAM2, NCAPG2, NCOA2, NFX1, NMU, NOL10, NPM1, NRF1, NSD1, NSD2, NSMAF, NUBP2, NUP160, NUP210, NUP214, NUP98, NUS1, OGT, ORC5, OSBPL8, PA2G4, PABPC1,
PACS1, PANK3, PARK7, PCDH9, PDPR, PFKFB3, PGM3, PGRMC1, PHF14, PHKB, PHLPP2, PIBF1, PICALM, PIK3CB, PJA2, PKIB, PKP4, PLCB1, PLEKHM2, PMPCA, PNKP, PNPT1, POLA1, POLE2, POLR1A,
POU2F1, PPIB, PPIL2, PPM1G, PPP6R3, PRELID2, PRKAR2B, PRKCB, PRKRIP1, PRPF38B, PRPF6, PRRC2B, PRRC2C, PSMD2, PTK2B, PTP4A2, PTPN2, PUDP, PUS7, QSER1, R3HDM1, RAB27A, RAB7A, RAD17, RALY,
RAP1A, RASSF3, RB1, RBL1, RBM12B, RBM15, RBM39, RC3H1, RDH11, RFWD3, RHEB, RNASET2, RNF168, RNF216, RNF24, ROCK1, RPL15, RPL18, RPL28, RPL30, RPL31, RPL34, RPL35A, RPL39, RPL7L1,
RPLP0, RPLP1, RPLP2, RPS17, RPS2, RPS20, RPS28, RPS5, RPS6, RPS6KA5, RPS8, RRAS2, RRM1, RSBN1L, RSL24D1, RUNX1, SACM1L, SAMSN1, SATB2, SCAND3, SCD, SCFD2, SEMA4B, SENP7, SERGEF,
SET, SETD5, SETX, SF3A3, SFPQ, SFTPA2, SFXN5, SGMS1, SLC25A21, SLC25A37, SLC2A3, SLC30A9, SLC38A1, SLC6A6, SLC6A8, SMAD2, SMARCC1, SMC1A, SMCHD1, SMG1, SMYD2, SNRNP200, SNRNP70, SON, SOS1,
SOX5, SQLE, SRBD1, SRPK1, SRSF4, SS18L1, SSBP3, ST3GAL3, STARD3, STK24, STXBP5, SUCLG2, SUCO, SUSD6, SYNGAP1, TAF15, TAF3, TAMM41, TAPT1, TARBP1, TASOR2, TBL1XR1, TCP1, TDRD3, TELO2,
TFCP2, TFRC, THADA, THOC1, THRAP3, THUMPD2, TMBIM6, TMC6, TMEM116, TMEM161B, TMEM164, TMEM181, TMEM209, TMOD1, TPR, TRAPPC10, TRIM24, TRIM56, TRUB2, TTC17, TTC7B, TUBB, TUBGCP4, UBAC1, UBAC2,
UBE2E3, UBE2G2, UBE3A, UBE3C, UBE3D, UBE4B, UBR3, UBR4, UQCRH, URB1, USP14, USP15, USP32, USP48, USP9X, UTP14A, VAPA, VARS1, VCL, VEZT, VKORC1L1, VMP1, VPS13D, VPS72, WDPCP,
WDR20, WDR27, WRN, WWC2, XIAP, XPO1, XRCC4, XRCC5, YES1, YJU2B, YWHAQ, ZBTB11, ZDHHC9, ZMYND8, ZNF274, ZNF280B, ZNF326, ZNF445, ZNF592, ZNF611, ZNF710, ZNF83, ZRANB2, ZSCAN5A
